# TNFR2 Colon (distal colon) knockout GSE65408

Organism: Mus musculus
Source: Enrichr library RNA-Seq Disease Gene and Drug Signatures from GEO
Set type: genes differentially expressed between conditions of a GEO RNA-seq study
Resource: http://www.ncbi.nlm.nih.gov/geo/

Up-regulated or higher (497):
Ahnak, Sycn, Atp1b1, Smpdl3a, Tm9sf2, Plscr1, Tm4sf20, Abcc3, Uqcrb, Khnyn, Atp5f1b, Fus, St3gal6, Ca1, Ahcyl2, Tjp2, Pcbp2, Elf3, Entpd5, Ivns1abp, Rap1gap2, Rpl10-ps3, Plac9, H2bc4, Ubc,
Sorl1, Ppia, Hmgb2, Myo1a, Cd177, B3gnt7, Ewsr1, Gvin5, Vipr1, Rhoc, Gss, Kmt2d, 2900026A02Rik, Fut4, Hpgd, Naip6, Maoa, Vwa8, Sprr2a3, Lpp, Slc6a14, Gsdmc4, Ugt2b34, Rps7, Plp2,
Usf3, Rps2, Ddx17, Tff3, Tsc22d1, Casd1, Sema4g, Hao2, Acsm3, Slc5a1, Fosl2, Srcap, Eef1a1, Fads2, Mptx1, Eif5, Chd9, Slc40a1, Dsp, Irf1, Trim2, Gne, Selenop, Ipmk, Snrnp70,
Slc6a8, Ddx6, Trpv3, Gsdmcl2, Gucy2c, Slc44a4, Slc26a2, H2az1, Ehf, mt-Co2, Stmn1, Ncapd2, Stard4, Grb7, Dync1h1, Ubr4, AC149090, Lgals4, Rfk, Tns3, mt-Atp6, Ces2a, Atp12a, Cyp2d34, Ccna2,
Hnrnpa1, Appl2, Rpl35a, Clca1, Lypd8, Hnrnpu, Dmbt1, Btg1, Retreg1, Abcb1a, Ces2c, Tns4, Myo5b, Hcfc1, Sgk1, Eps8l3, Tmbim6, Tnip1, Hmgb1, Gale, Nop53, Ctdsp2, Tmem254, B3galt5, Cox6b1,
H2-K1, Ttll6, HIST1H2AP, Lgr4, Eif4b, Dstn, Spint1, Cox8a, Eif4g2, Trpm6, H2-T23, Cldn3, Muc2, Cd38, Ppp1cc, Numa1, Cdc42ep5, Fbxl3, Tspan1, Hint1, Nr1d1, Rpl34-ps1, Tjp3, Wwp2, St3gal4,
Cdx1, Ptprh, Noct, Gas6, Ubb, Rplp2, Nopchap1, Sord, Rhob, Cd2ap, Dst, Cdh1, Crebrf, Sectm1b, Rps16, mt-Co1, Myl12b, Pdcd6ip, Pyy, Prelid1, Slc9a2, Slc35a2, Mpzl2, Cox6a1, Scamp1,
Apobec3, Sult1d1, Klk1, Unc5b, Huwe1, Cnbd2, Erbb2, Safb, Ms4a8a, Rac1, B4galnt3, Tbrg1, Hnrnpa2b1, Sort1, Brpf3, Psen1, Txn1, Zg16, Trpm4, Tmem236, Hmgn2, Coro1b, Cyp2s1, Spink1, Mgat3,
Mgst2, Tmem181b-ps, Slc37a1, Me3, Golph3l, Casp7, Stom, Gcnt1, Aqp8, Plekha6, Bnip5, Mnmip1, Mep1b, Slc37a2, Gvin1, Rps4x, Bcas1, Abat, Gvin-ps3, Snx5, Gabpb2, Ube2r2, Tax1bp3, Rpl3, Hsp90ab1,
Safb2, Hsd17b2, Vsig10, Gna14, Srsf5, Zbtb7b, 2200002D01Rik, Saa1, Ifngr1, Cela1, Sowahc, Aldh1b1, Chdh, Arid1a, Clmn, Arl6ip1, Hadh, Ildr1, Erbb3, Limk2, D630039A03Rik, Golgb1, Baiap2l1, Rrbp1,
Misp, Muc17, Mgat4a, Fbxo32, Casz1, Smc4, Dsg2, Vdr, Prdx6, Klhl24, mt-Co3, Hnrnpul2, Atp8b1, Rpl15, Ckmt1, Miga1, Pck1, Csrp2, Dazap2, Sri, Gpa33, Myh9, Esrp1, Atp1a1, Pdcd4,
Btnl5-ps, Cdc50b, Rpl28, Plin2, B4galt1, Sval1, Gsdmc3, Kmt5a, Eif4ebp3, Prss30, Slc25a5, Wdtc1, Tmt1a, Tgm3, Clk1, Rnf186, Srsf6, Cyp3a13, Ano1, Ptbp3, Aldh2, Myo7b, Gm17131, Tfcp2l1, Il1rn,
Bfar, Trak1, Map2k1, Spint2, Tax1bp1, Mki67, Utp20, Prss32, Coxfa4l3, Rbm5, Eif1, Myh14, Mkrn1, Irf2, Rnasel, Myh11, Ptprk, Ifngr2, Sult1a1, Ppard, Lima1, Cmtm4, Tmprss4, Cdh17, Pnisr,
Atp5f1a, Hexb, Pabpc1, Gsdmc2, Ccnl2, Selenbp1, Mgam, Cdkn1a, Hspa8, Gpr15lg, Klf5, Shroom3, Fcgbp, Ahcy, Me2, Slc16a1, Cyp2c68, Rpl30, Eif4a2, Pdxdc1, Dgka, Suclg2, Ddx5, Rdh16,
Slc15a1, Anxa7, Sema4a, Slc44a1, Itgb4, Ctnna1, Mxd4, Ptprr, Nr1d2, Myo15b, Prr15l, Plpp2, Srrm2, Aoc1, Atxn2l, Atp2a3, Adcy6, Sack1e, H1f2, Hnrnph1, Rpl7a, Plcb3, Cep85, Clec2h, Cutal,
Leng8, Slc38a6, Ca2, Epcam, St6galnac6, Plac8, Max, Slc25a20, Slc5a8, Golm1, Sdhd, Ugdh, Ddx39b, Srsf1, Adgrg7, Rad21, Slc12a6, Pllp, Fermt1, Rpl9, Cbr1, Rsrp1, Arfgap3, Rpl10, Tmt1a2,
Eif2s2, Tep1, Clcn2, Tnrc18, Slc36a1, Mark2, Tmem59, Scd2, Rapgefl1, Nbr1, Mapk3, Sult1b1, Rps27, Slc25a3, Eps8l2, Sdc4, Nlrp6, Naip1, Sqor, Pde7a, Fryl, Acly, Cdhr5, Kmt5b, Hdlbp,
Slc26a3, Top2a, Gstm1, Rps3, Cyp2d12, Acin1, Rpl13a, Mcl1, Dynlt1b, Bcar3, Tmem45b, Aldh1l1, Mfsd6, Zbtb7a, Son, Cldn7, Cds1, Ccdc93, Gbp2b, Rps11, Rps6, Cyp4f16, Rnf103, Slc20a1, Rpl31,
Zan, Papss1, Cracd, Rpl4, Hsd11b2, Adh1, Rab3gap1, Rbm39, Smg1, Gm15500, Ca4, Fam3d, Clic5, Rpl14, Rps29, Tmpo, Erbin, Pfkl, Lama3, Sdha, Plec, Stard10, Akap9, Ogt, Rps9,
Fat1, Nono, Clca3b, Etl4, Gpx2, Ugt1a7c, Rere, Tmc4, Erdr1x, Fos, Hjurp, Syne2, Deptor, Mep1a, Gfpt1, Sun2, Ccl28, Myo6, Ubald2, Hectd3, Duox2, Pigr, Scamp2, Rpl13

Down-regulated or lower (497):
Bltp2, Abcd3, Acta1, Acta2, Actb, Actc1, Actg1, Actg2, Actn2, Actn3, Actn4, Adss1, Aebp1, Agl, Ak1, Akt1, Alas1, Aldoa, Amd1, Amotl1, Angptl2, Ankrd23, Anxa1, Anxa2, Anxa5,
Anxa6, Aplp2, Apoe, App, Aqp1, Arl6ip5, Asb2, Aspn, Asprv1, Atp13a3, Atp1a2, Atp2a1, Atp2a2, Atp2b4, Atp6ap1, Atp6v0c, Axl, Azin1, B2m, Bgn, Bin1, Bmpr1a, Bzw1, C1qa, C1s1,
C3, Ca3, Cacna1s, Cald1, Calm1, Calm2, Calm4, Calr, Calu, Capg, Capns1, Capza2, Carhsp1, Casp3, Casq1, Cast, Cav1, Cavin1, Ccdc80, Ccn2, Ccnd1, Ccnd2, Ccng1, Cd151, Cd24a,
Cd248, Cd34, Cd36, Cd74, Cd81, Cd9, Cdc42se1, Cdc42se2, Ceacam1, Cenpb, Cfd, Cfh, Cfl1, Chd4, Cilp, Cisd2, Ckb, Ckm, Clca4a, Cldn4, Cldn8, Clec3b, Clic4, Clip1, Cltb,
Clu, Cmtm6, Cmya5, Cnbp, Cnfn, Cnn3, Col15a1, Col18a1, Col1a1, Col1a2, Col3a1, Col4a1, Col4a2, Col5a1, Col5a2, Col6a1, Col6a2, Col6a3, Coro1c, Cpe, Cpm, Crip1, Crip2, Csf1r, Csrp1,
Cst6, Ctsb, Ctsc, Ctsd, Ctsl, Cyb5r3, Cyp2c55, Dag1, Dcn, Ddx3x, Des, Dhcr24, Dmkn, Dmpk, Dpt, Drap1, Dynll1, Ecm1, Eef1a2, Eef2, Eeig2, Efhd2, Ehd1, Ehd2, Ehd4,
Eif4g1, Eif5a, Eln, Elovl4, Emp1, Eno3, Enpp2, Ergic1, Errfi1, Esyt1, Etf1, Ezr, Fa2h, Fabp4, Fabp5, Fbn1, Fgl2, Fhl1, Filip1l, Flnc, Fmo2, Fn1, Frmd6, Fstl1, Gapdh,
Gja1, Krtap6-3, Gm10359, Gm12671, Gm12918, Gm28661, Gm29216, Rps7-ps3, Gm7336, Gnai2, Gnas, Gpd1, Gprc5a, Grn, Gsn, Gsto1, H1f0, H2-Aa, H2-Ab1, H2-D1, H2-Eb1, Hbb-bs, Hif1a, Hmgcr, Hmgcs1,
Hrc, Hspa1b, Hspa4, Hspa5, Hspb6, Hspb7, Hspb8, Htra1, Ide, Ifit1bl1, Ifitm2, Ifitm3, Igfbp4, Igfbp5, Igfbp7, Igha, Igkc, Il6st, Ilk, Itga5, Itga6, Itgb1, Itpk1, Jph2, Jund,
Jup, Kctd12, Kif1c, Klf4, Klhl41, Klk10, Krt1, Krt10, Krt13, Krt14, Krt15, Krt17, Krt18, Krt19, Krt20, Krt34, Krt4, Krt5, Krt6a, Krt71, Krt79, Krt8, Krt81, Krt86, Krtap1-5,
Krtap15-1, Krtap16-3, Krtap3-1, Krtap7-1, Krtap8-1, Krtdap, Lama4, Lamb1, Lamc1, Lamp2, Laptm5, Ldb3, Lgals1, Lgals3, Lgals7, Lgmn, Lmna, Loricrin, Loxl1, Loxl2, Lrp5, Ltbp4, Lum, Lyz2, Map4,
Map7d1, Mat2a, Matn2, Mb, Mcam, Mef2c, Mfge8, Mfn2, Mgll, Mgp, Mknk2, Mmp2, Mmrn1, Morf4l2, Msn, Mss51, mt-Cytb, mt-Nd1, mt-Nd2, mt-Nd3, mt-Nd4, mt-Nd4l, mt-Nd5, mt-Nd6, Mt1,
Mt2, Muc13, Mxd1, Myadm, Mybpc1, Mybpc2, Myh1, Myh4, Myh8, Myl1, Mylpf, Myl12a, Myl3, Myl9, Mylk, Mylk4, Myo18b, Myo1c, Myom1, Myom2, Myot, Myoz1, Naa50, Nbl1, Ndrg2,
Neb, Nedd4, Net1, Nfe2l1, Nfic, Nfix, Niban1, Niban2, Nid1, Nr4a1, Nrap, Nucb1, Oaz2, Obscn, Ogn, P4hb, Pa2g4, Palld, Pbxip1, Pde4dip, Pde5a, Pdgfra, Pdk4, Pdlim1, Pdlim3,
Pdlim7, Pdzk1ip1, Pea15a, Pecam1, Perp, Pfkm, Pfn1, Pgam2, Pgk1, Pgm2, Pgm5, Pink1, Pitpna, Pkm, Pkp1, Plpp3, Pmepa1, Pmp22, Por, Postn, Ppic, Ppp1r12b, Ppp1r2, Ppp1r3c, Ppp1r9b,
Prkar1a, Prnp, Psap, Psapl1, Psca, Ptgfrn, Ptp4a3, Pvalb, Pygb, Pygm, Rab11fip1, Rab6a, Rab7, Ralgds, Rap1b, Reep5, Rgs5, Rhpn2, Rnase4, Rnf11, Rock2, Rpl34, Rplp0, Rps20, Rptn,
Rtn2, Rtn4, Ryr1, S100a10, S100a11, S100a14, S100a16, Saraf, Sbk2, Sbsn, Scd1, Scd3, Sdc1, Sdc3, Sdcbp, Selenow, Serpinf1, Serping1, Serpinh1, Sfn, Sfrp1, Sgpp1, Ski, Slc25a12, Slc25a4,
Slc6a6, Slmap, Sln, Slpi, Smtn, Smtnl2, Soat1, Spag9, Sparc, Sparcl1, Spink5, Spon2, Spop, Sprr1a, Sprr2a1, Sprr2a2, Sprr3, Srl, Sulf2, Synm, Synpo2, Tagln, Tagln2, Tcap, Tchh,
Tes, Tgfbi, Tgm2, Tgoln1, Thbs1, Thbs2, Timp2, Timp3, Tinagl1, Tle5, Tmem109, Tmem38a, Tmem41b, Tmem43, Tmprss2, Tmsb4x, Tnfaip1, Tnfrsf1a, Tnfrsf1b, Tnnc2, Tnni2, Tnnt3, Tns1, Tnxb, Tpi1,
Tpm1, Tpm2, Tpm4, Tppp3, Trdn, Trib1, Tspan2, Ttn, Tuba1a, Tuba4a, Tubb2a, Twf1, Ube2d3, Usp25, Vat1, Vim, Xirp2, Ybx3, Ywhag, Zcchc24, Zfp106, Zyx

Study: GSE65408
